# Brucella melitensis_mouse_splenocytes_GDS2859_microbe:218

Organism: Mus musculus
Source: Enrichr library Microbe Perturbations from GEO
Set type: genes differentially expressed after infection
Resource: http://www.ncbi.nlm.nih.gov/geo/

Up-regulated or higher (292):
Zc3hav1, Morf4l2, Helz2, Tor1aip2, Fam117a, Eef1e1, Tapbp, Stat3, Amy2a4, Ywhae, Tor3a, Ifi27l2a, Txn1, Irgm2, Ifi203, Calr, Cela2a, Slfnlnc, Irf8, Acsl5, Gm19579, Tspo, Oas2, Prss2, Pomp,
Selenow, Psme1, Ifi35, Ifi205, Ifit3, Ifng, Irf1, H2-T24, Prdx5, Slfn8, Cxcl9, Rps6-ps4, Tnfaip2, Parp14, Tgm2, Tap1, Cacybp, Odc1, Wars1, Vdac2, Zbp1, Plaat3, Picalm, Trim25, Gimap4,
Pgk1, Nod1, Hspa8, Cela3b, Gbp2, Mpeg1, Hemgn, Fam241a, Ctrb1, Rsl24d1, Rpn1, Ifih1, Oas1a, Xaf1, Ifi44, Hk3, Hsp90aa1, Rnf114, Ca2, Ly6c1, H2-Q6, Cxcl10, Lgals9, Larp1, Dram1,
Try5, Snrpe, Snx17, Lbr, Gm8225, Polr2l, Rnase1, Lgals3bp, Ifi209, Gbp8, Calhm6, Cybb, Rps16-ps2, Serpina3g, Reg1, Cd274, Igtp, Samd9l, Cpa1, Themis2, Myd88, Gbp3, Senp3, Tuba1a, H2-T22,
Apol11b, Tap2, Stat1, Tceal9, Cd47, Gm9706, Socs1, Timm23, Fen1, Prss3b, Fcgr4, Gbp10, Ifi47, Isg20, Chchd1, Tgtp1, Pml, Pnliprp1, Eif5a, Fcer1g, Nampt, Oasl1, GM19420, Atp5mc3, Tpst1,
Nmi, Lap3, Gm19980, Dnaja1, Phf11d, Daxx, Anp32b, Plac8, Psmb8, Prdx1, Uba7, GM2397, Ms4a4d, Tubb5, H2-T11-ps, Zg16, Oasl2, Fgl2, Kpna2, H2-K1, Trim12c, Hspd1, B2m, Gbp7, Rnf213,
Ifit1, Birc5, Rpl27a, Tuba1c, Gbp2b, Rps28, Rnf19b, Slfn4, Ran, Cela1, Psmb9, Tcp1, Psma4, Gzma, Usp18, Gm5526, Chmp4b, Shisa5, Slfn1, Trim30a, Pebp1, Dek, Ifi213, Gnl3, Xdh,
Parp9, Bst2, Sdc3, Isg15, Oas1b, Macroh2a1, Psmb10, Gsdmd, AI607873, Ly6i, Cct6a, Cd69, Ifitm3, Tuba1b, Hba-a1, Rbm43, H2-D1, Parp10, Psma5, Mat2a, Lilrb4a, Ly6a, Hbb-b1, Pnp2, Mx1,
Hnrnpk, Gzmb, Hspa5, Fpr2, AW112010, Rps6-ps2, Birc2, Slamf8, Gimap8, Cndp2, Iigp1, Tmbim6, Ppia, Dtx3l, Icam1, Mki67, Ermap, Ms4a6b, C2, Gm13430, Ccna2, Trim30d, Psma2, Rps2, Cox7a2,
Ifi211, Setdb2, Irf7, Samhd1, Ctrl, AI790276, Plin2, Cox5a, Chil3, Nop10, Ifit1bl1, Atp5mj, Smchd1, C1qbp, Ubd, Pim2, Gm20559, Tmem50b, Nkg7, Cd5l, Ctss, Trim21, Hck, Rtp4, Ahsp,
Trafd1, Ubb-ps, H2-Q7, Irgm1, Pnp, Parp12, Tmsb4x, Pcna, Xist, Hsph1, Psme2, Polr2k, Ccnd2, Lamp1, Clec7a, Zup1, Ifit2, Ms4a4c, AU020206, Cmpk2, Mt2, Hmbs, Rsad2, Parp11, Cks2,
Slfn2, Clps, Ywhab, Nlrc5, Ccl19, Cks1b, Rpl34, Ppa1, Gvin1, Gbp6, Pnlip, Serpinb9, Glrx5, Gm3579, Cycs, Cpb1, Mndal

Down-regulated or lower (308):
Clk1, LOC100048552, Ypel3, Itgb2, Txnip, Uqcrh, Csde1, Cd9, Il4i1b, Mfge8, H3f3b, Rpl14-ps1, Arpc3, Man2b1, Ppp1ca, Ctsh, Ndufa6, Niban3, Map1lc3b, Dazap2, Hvcn1, Cd37, Rps27rt, Rpl11, Gdi2,
Arid1a, Ikzf1, Cox4i1, Man1a, Tpp1, Idh3g, Timp2, Igfbp7, Rpl27, Wasf2, Igkv4-55, Eif3k, Gm4076, Ftl2-ps, Rpl36al, Rpl26, Ighg2b, Timd4, Tfeb, Cd22, Igkv8-30, Pld3, Pold4, LOC630855, Mef2c,
Nfkb1, Jak1, Itm2b, Eif3e, Adgre4, Acp5, Cfl1, Star, Fam107b, Rpl28, Rpl18a, Gstp1, Gapdh, Paip2, Rps7, Myl6, Cd2, Mrc1, St6gal1, Gm12191, Ubl3, Kctd12, Cd163, Arhgdib, Rps17,
Stk10, H2-Ob, Lcp1, Add3, Rps14, Gmfg, Rpl37a, Coro1a, Rnaset2a, 3930401B19Rik, Stap1, Cd74, Naca, Snx18, H2-Aa, Serpinb6b, Sh3bgrl3, Cr2, Fcer2a, Csf1r, Ndfip1, Rnf130, Eif3f, 1200016E24RIK, Tcp11l2,
Btla, Rps19, Ccl5, Swap70, Erdr1x, H2-DMb2, Pde7a, Plvap, Ccr7, Cxcl13, Atp5f1e, Ftl1, Kcnj8, Fcmr, Gm12508, Ncoa4-ps, Rps9, Ighg, Cd52, Blk, Hsd11b1, H3f3a, Cd19, Cox7a2l, H4c3,
Serpinb6a, Rps15, 6720475J19Rik, Abcg3, Calm2, Rpl7a, Fau, Hexb, Rpl4, Prkcb, H2-Ab1, Hpgd, Crip1, Sf3b1, Tbc1d10c, Sqstm1, Creg1, Ctsb, Tcf21, S100a9, Serp1, Ddx3x, Alas2, Nedd4, Fcna,
Igkv6-23, Wdfy4, Hnrnpf, Trf, Coro1b, Plbd1, Cd79b, Higd2a, Marco, Adgre5, Igfbp3, Atp5f1b, 2410006H16Rik, H2bc4, Sptan1, Lgmn, Rpl36a, Atp5pf, Rabac1, Smpdl3a, Cxcl12, Ppdpf, Bnip3l, Blnk, Oaz1-ps,
LOC100504348, Glul, Igfbp4, Pabpc1, Atosa, Marcks, Cdc42, Sash3, Rpl21, Tyrobp, Iglv1, Hmox1, Oga, Cd55, Cfd, Rpl36, Ifngr1, Nop53, Gimap6, Pf4, Tnfrsf13b, Rps11, Macf1, Sh3kbp1, E430024C06RIK,
H2-Oa, Pou2af1, Ly6d, 4833423F13Rik, Mylip, Cd48, Vcam1, Siglecg, Parp2, Capzb, LHFP, Psap, Tma7, Spib, Cst3, Cyb5a, Arrdc3, Apoe, Stt3b, H3f5, Gm16374, Stab2, Bank1, Fabp4, LOC433053,
Pla2g2d, Ccr6, 2700079J08Rik, Cd79a, Tspan13, Apol7c, Ctla2a, Apol7a, Ptprcap, Jchain, Rpl37rt, Selenop, Stx5a, Mknk2, Iglc3, Ppbp, Iscu, Supt4b, Rplp1, Gm10269, Slc44a2, Rgs2, Cxxc5, Ephx1, Igkv6-25,
Btk, Mrpl24, Rsrp1, Slc40a1, Iglc2, S1pr1, Ppp1cc, Ccl21a, Ucp2, Clu, Rpl8, Cfp, Snx2, Rps3a1, Tmem176b, Ighg3, Gga2, Emp3, Fli1, Dgka, Adamdec1, Lsp1, Prpf8, Dynlt1a, Snx5,
Mbnl1, 9630010G10Rik, Atp6v1f, Rpl32, Cyba, Coch, Cd81, Eif3h, H2bc13, Sec61g, Sparc, Syk, LOC381765, H2-Eb1, D19Ertd409e, Trp53inp1, Scd1, Srsf5, Mzb1, Anapc13, Gpi1, Crlf3, Id3, Stk17b, Rac1,
Ctsd, Cnn2, Rps5, Csk, Lyz2, Dynlrb1, S100a11, Ubc

Study: GDS2859
